Cell-essential genes and growth restrictive genes in a RIT1M90I mutant background in PC-9, Mutation: RIT1 (ETG6016) M90I
Homo sapiens, BioGRID ORCS

Genes with a significant negative CRISPR Score confer decreased growth in a RIT1 mutant background upon KO (essential), genes with a significant positive CRISPR score confer increased growth in a RIT1 mutant background upon KO (growth restrictive)

Cells: PC-9 (Lung Adenocarcinoma Cell Line)
Setup: Timecourse, 12 Doublings, Mutation: RIT1 (ETG6016) M90I
Phenotype: cell proliferation
Library: Brunello (human) (CRISPRn, knockout, Cas9)
Format: Pool, positive and negative selection
Genes scored: 19363
Analysis: MaGeCK
Hit criterion: Score.1 (CRISPR Score (CS)) < -0.5 AND Score.2 (Log10 (p-value)) > 1.3 OR Score.1 (CRISPR Score (CS)) > 0.5 AND Score.2 (Log10 (p-value)) > 1.3
Study: Vichas A (2021), PMID 34373451

Hits (1421):
WDR74 RPL37A RPS19 SNAP23 RPS15 VPS72 RPL10 RAD51D EIF2S3 GPN2 PSMA6 RPS13 EIF4G1 ZNHIT2 DNM2 SNRPD3 PSMD3 RPA3 KARS1 RPS3A NAMPT SMU1 LSM6 PRPF38A UBA52
RPL3 HSPD1 SF1 ERCC2 ATP6V1B2 TRAPPC5 RPS9 SMC2 ETF1 GTPBP4 ARID5A GGPS1 UBE2L3 RPL24 TICRR UBA1 SNRNP200 NFS1 CDK9 ATP6V0C MTREX PRPF4 POLR3B CCT4 VHL
POLR2L LRRC37A3 RPS4X UBE2I DKC1 ECD GMPPB RAD51C DDX47 PCNA EIF1AX ALG11 EIF5A RPAP1 SPC25 PGD RAN CDC45 WDR18 TAMM41 SFPQ NUDT21 PSMD7 CENATAC RPL5
ACTB RPS24 ADSL POLR3A KIF11 MAD2L2 PHB2 POLR2A RPP30 PFDN2 FDXR RPLP0 PRPF8 RFC5 SRSF6 GINS2 PSMC4 RRP1 TBC1D3I XPO1 PAFAH1B1 RPA2 RPS20 CAPZB NOP58
POLD1 RPL39 TBC1D3D ATP1A1 MED4 PYROXD1 RPL30 PSMA4 RNGTT EIF4E NEDD8 DLD RPL17-C18orf32 SUPT6H EEF1A1 CLNS1A RPS10 TUT1 ZCRB1 HNRNPC LONP1 EIF2S1 RPL34 PGS1 NVL
NOB1 USO1 SRSF1 NOL12 TNPO3 RPL32 FDX2 NLE1 HARS1 NUBP1 RAD51 RPL31 LSM2 CTU2 MAT2A PFAS SNRPA1 GNB1L KIF23 LRRC37A GTF2A2 SMC3 DNAJC17 EIF3C HSPA5
SLC7A5 SF3B4 VCP TBC1D3K BIRC5 SNRPG SPOUT1 PSMA7 YRDC NAA50 DIS3 PSMB2 ZNF207 CCT7 COPE PCBP1 CDIPT RPSA USP8 POLE EIF6 LSM7 SF3A2 PSMB4 TPRKB
HSPE1 PLRG1 MPHOSPH10 PPRC1 PI4KA KPNB1 EXOSC2 SUGP1 SEC13 CRNKL1 RSL1D1 PMVK RHEB EXOSC3 NOSIP ATIC DPH3 SF3B5 ELOB POLR3H RBM22 MRPL39 DCAF1 DHFR CPSF2
MRPL4 LUC7L3 BUB1B GOLGA6A GFPT1 ATP6AP1 RRS1 TBC1D3F SNRPF CEP85 SUPT16H COPA UBL5 GLRX5 PAK1IP1 PRELID3B TBC1D3H RPL18A DNA2 SMC4 ECT2 PSMG3 RPL11 UTP20 GEMIN2
U2SURP LRPPRC DHX33 TSR2 AFG2A CMTR1 POLR1C TXNL4B RPS27 TOP2A PPAN DHODH RPL27 ATP6V0B STAMBP NSMCE3 SLC33A1 THAP12 GAPDH PHB1 PSMC6 ALG2 UBA3 RUVBL1 SCAP
IARS2 ANAPC11 TCP1 CDK1 LARS1 RPL4 CDC7 TTC27 SNRPD1 ATP6V1G1 NEDD1 GNL3 PLK4 RRM1 SRSF7 MED25 LYRM4 RPL7 STIL NOL10 PHF5A DOHH RPL23 RPS6 GOLGA6L1
RRP9 RPL37 PSMB7 RPS2 SYS1 WDR43 PSMA5 RPS15A NAA10 RPL19 ANKRD20A3P TAF6 ISY1 RPL13 RPL38 TSLIG1 XRN2 SNRPD2 PPAT RPLP1 ATP2A2 NOP16 MBTPS1 TERF2 POLR2D
FNTA SRSF2 IMP4 RPL15 RPS26 EXOSC5 POLR2I POLR2J3 DAD1 DONSON PWP2 ACO2 SAMM50 DHX8 RPN1 CHD4 CHAF1B NSA2 RPL27A VPS28 DTYMK DNAJC11 SDE2 TBC1D3B RPAP2
TBCC SMN2 CAD RPL17 CFAP298 SETD1A DDOST TIMM9 GART POLR3C SEPTIN7 XAB2 RPS11 EAF1 CKAP5 EIF2B3 TBC1D3G MARS1 U2AF1 COPB2 TANGO6 SEC61A1 EIF4A1 CHEK1 ACSL3
GNL3L MCMBP INTS9 UXS1 SNRNP40 SCD TIMM29 MED14 INTS6 TBCA USP39 PSMD12 SLC4A7 NUTF2 ATP6V1E1 RACK1 WDR77 CCND1 PRIM1 TPT1 DDX46 PKMYT1 SACM1L UBE2N BUB3
PRMT1 HNRNPK SLC7A1 PRPF38B EIF4A3 DNLZ EIF1 EIF2B5 UQCRFS1 RSL24D1 CLP1 NUF2 FBL ABCE1 ARL2 WDR70 NELFB ALDOA CARS1 HYPK VMA12 SF3B3 TRAPPC1 RPL35A POP7
COPS3 UXT POLR1B RPL18 CTU1 NELFA SRP54 AAMP TIMELESS WDR83 H3-3A DDX23 DDX18 TAF1B SBDS COPB1 GPX4 SUMO2 LIAS GLS TUBGCP4 PAICS TAF2 PSMD13 EXOSC1
RPP21 DHPS DLST POLR2F DDX21 LAS1L INTS10 PLK1 YARS1 PFDN5 ENO1 AMY1B PPIL4 NSF NPLOC4 FARSA GPS1 MAGOH CDC123 HCFC1 RPL21 NAPA BCL2L2-PABPN1 INTS3 TBL3
PRELID1 PRPF19 POLD2 HEMK2 RPS16 WDR55 RPL8 GRPEL1 POLE2 BRIX1 PRORP TRIM43 CIAO1 RPL7A FAU PSMD6 DDX3X PGAM1 PMPCB POLR3F PPCS EIF3CL SOD1 LSM4 NBPF15
ATP6V1H UBR4 IGBP1 USP37 PRMT5 PSMA1 RPRD1B NOL6 ELL TAF5 MCRS1 RPS17 NOP56 TBC1D3L DOLK MTHFD1 NCBP1 PSMC3 TFAM POP1 ATP6AP2 RPS18 GTF2H3 WDHD1 PSMB1
CCT6A POP5 PSMG2 HSPA9 SNRNP25 ATP6V0D1 CHMP6 METTL16 RBBP5 STRAP TPX2 PSMB5 PSMB3 TOMM20 RPE HSCB ARIH1 GMPS FCF1 NBPF9 YEATS4 GARS1 SRP14 TFRC ICE2
SPDL1 PPP2CA NPIPB6 UTP6 TRRAP PSMD11 TIPIN BANP RPS23 TUBB8 XRCC5 CUL3 GOLGA8J WDR3 COPS6 KANSL1 ABCB7 EIF1AD DYNLRB1 BRCA1 IMP3 NRXN2 ABCF1 PNPT1 MFAP1
NOTCH2NLA POLR2E GFER ZNF526 ANAPC2 ORC3 ANAPC5 CYB5A PPP6C POLR2G PELP1 CDK7 CWC22 FURIN SIGLEC10-AS1 RBM17 PRC1 CGB3 TOMM22 PWP1 NUP93 VMA22 CHERP METAP1 PTDSS1
ERH ATP6V1F ELOF1 DDX41 EIF2S2 DDX59 NUP160 PAXBP1 INTS11 NIP7 SART3 MCM7 RBM39 UTP11 ATP6V1A ACACA PCID2 GINS3 NDUFS5 HUWE1 BUD23 DPAGT1 TRAIP CDCA8 MMS22L
CENPW DDX10 NHLRC2 UTP23 MDN1 ANAPC1 DUT RCL1 PPIAL4E BRF2 UQCRC1 RPL23A CNOT3 ZNF114 LRR1 EGFR LETM1 RRP36 CDC20 ACTR10 COX15 VPS13D SKP1 ARCN1 HIF3A
THAP1 PCBP2 KCMF1 TRMT112 THOP1 CHORDC1 TAF10 RPLP2 RPA1 ANKRD20A1 ANKLE2 PMPCA AP2S1 PES1 AP2M1 RPEL1 UQCRB RPS25 VPS45 HEATR1 UQCRC2 AFG2B NPIPB3 HMGCS1 RPL26
ATP5F1B SUPT5H PPP1R8 DHX9 PNO1 SDHA THOC1 AMD1 GMNN CENPK MED27 SNU13 SEM1 TEAD1 CCDC141 EIF3B STARD7 NUP85 CEP192 SS18L2 AIRIM ARF4 GTF2E2 RPS28 TUBA1B
TIMM10 ASH2L AFG3L2 UBA6 RPS27A TGIF1 TUBB WDR82 ATP6V1D CDC40 MYC RFT1 NRF1 TOPBP1 PPP4C DNPEP AHCTF1 CTR9 IFITM3 UQCRQ CCT2 NXF1 CHMP4B SMC6 NARS1
FUBP1 NUP98 COA5 TRAPPC11 RPS21 IST1 FXN ZNHIT3 GTF3C3 NAE1 NDOR1 IARS1 GOLGA8N CIAO3 PPP1CB NBPF14 EIF5 RPAP3 NCBP2 PSMA2 PSMD14 XPO5 TRMT6 GRB2 VMP1
PHAX MRPL38 SKA2 CCNB1 SF3B2 SENP6 CD58 RPS29 RPL6 ELOC UBAP2L COPS4 NPIPA1 ALG13 POLR2B MRPS12 HSD17B10 TRIM33 SURF6 FBXL5 FTSJ3 RABGGTB HMGB1 PPP1R11 DHX37
CDC5L LSM5 UBAP1 HAUS4 CEBPZ GTF2H1 IPO7 MRPL14 GPHRB XRCC3 AZIN1 INTS4 MED6 COX6B1 SNUPN NOL9 PPCDC PRPF3 GPN1 RBX1 POLR1E LTO1 SRSF3 WDR36 MAK16
MRPS18A EIF3I CLTC PSMA3 SIN3A TTK POLR1A DCTN5 RBM8A EXOSC4 CYCS XRCC6 UTP3 AHCY ATP6V1C1 ARMC7 RPS3 TBC1D3C ZC3H18 TOP3A MRPL15 ACTR1A HMGCR INTS1 ITGA3
RFC2 EIF3A RPS8 CFAP20 CACTIN CENPN QARS1 CDC73 SARS1 VPS26A DDX55 UBA2 YTHDC1 NCAPD3 GTF2B OXA1L VARS1 GEMIN7 MED8 MBTPS2 METTL14 GBF1 CCNH TPI1 CGB8
PTPMT1 MYBL2 NMD3 ESS2 NUP155 RPS7 SMC5 MRPS14 UTP15 YARS2 NLRP4 HAUS1 PSMC1 PPWD1 EPHA3 CCAR1 AARS1 FMNL1 HAUS6 PRAMEF6 RPS14 RBBP4 DLG5 SMC1A NPIPA3
NBPF8 NFYC TIMM13 MED12 EXOC4 SRRM2 AATF TTI1 CRCP RRN3 DUX4 RPP14 SASS6 SSU72 CINP EXOC1 ELAVL1 ANKRD49 PSMD4 YKT6 SRSF11 EPRS1 DHX15 DDX27 DNMT1
NCAPH2 ITGB1 RELB PPIE NOP2 IRF2BP1 RPS5 SUCO UFC1 EIF2B4 TKT GEMIN8 RIOK1 USP36 METAP2 NUP62 GTF3C5 OSGEP GOLGA8K LSM10 ZC3H4 NR2C2AP POLR2K NOPCHAP1 ANAPC4
DTL USP17L30 KMT2B RBM25 COG3 IREB2 CHURC1-FNTB AQR TTC1 VPS16 NAA15 ESPL1 DDX20 KTI12 CSTF3 VPS33A RRP15 ELP1 RPS12 TUBA1C CIAO2B DDX54 EIF3F MRPS25 THOC3
SNW1 UBE2V1 RGP1 CCT3 LIPT1 SNRNP27 PSMC2 PDRG1 CATSPER1 RBMX2 SLC25A19 ATP5F1A MCM10 SPDYE6 ZPR1 POLR2C COASY TUBGCP3 EXOSC9 NOC4L TARDBP BUD31 ELP3 BOP1 MED11
SON SUPV3L1 IMPDH2 UHRF1 MRPL45 WDR1 ZNF284 FARSB TFAP2C SERBP1 ALG14 H3C15 UTP25 BANF1 MRTO4 SNIP1 DGCR8 SPANXD RPL36 COX4I1 LSM8 COG4 EIF5B AK6 DNM1L
ALYREF CCDC144NL MRPL51 PRKRA NDUFA1 DYNC1I2 RIOK2 PPIL2 LSG1 WSB1 SMN1 NUBP2 EP400 RIC1 DCTN3 EXOSC6 TINF2 PRIM2 OGT CAP1 ACTL6A CCDC47 ZNF776 MFN2 TP53TG3C
MIS18BP1 CHMP3 DDX52 EIF5AL1 RPL36A-HNRNPH2 DNAJC8 SRRM1 BNIP1 NAT10 GTF2A1 INTS15 RPF2 MED29 TAF15 MRPL17 TWNK AURKB PCYT1A EWSR1 EMG1 CPSF4 KANSL3 ATP5MF RMP64 AMY1A
ZCCHC9 NCAPG2 ATP5F1E EIF3E FLII HSPA8 BMS1 SHQ1 TIMM22 PSMC5 PPIAL4C DARS2 DARS1 LSM11 MMGT1 FBXL20 NUP58 THG1L NUS1 KRR1 UQCRHL NACA PDCD11 KCNC3 METTL3
SNRPE ELP2 NUP43 ARF6 ISCU NBAS SFSWAP SNRNP35 ELAC2 DHX38 TAF1C SNRNP70 FLOT2 SNRPB EXOC7 THOC2 RPS19BP1 CENPM PFDN1 DIMT1 URB1 ATP5PO PPP1R10 GINS4 VPS18
WDR33 GOLGA8H TRIM49C CFL1 IPPK HAUS5 VIRMA RHOC USB1 G6PD TRMT5 RPL9 GFM1 ZCCHC7 OGDH MRPS16 DDX56 NAA38 ORC6 THOC5 CRLS1 SNAPC5 ILF3 CDC37 POLR3E
POLRMT URI1 HUS1 ZFX COX7C TARS2 STRIP1 COPS5 TMED2 UTP18 SSB POTEF CDK4 NIFK CCDC124 AP1S3 MRPL10 OXSM ZRSR2 BCL2L1 FIP1L1 MCM2 SMNDC1 GINS1 TMEM41B
TAF1A NELFCD CIAPIN1 DCTN2 ISCA2 GET3 ENY2 RPL35 NHP2 HNRNPL PSMB6 GLMN CENPT TAF8 ARPC4 GTF3C4 TAF6L MRPS22 LILRA2 SRBD1 TIPARP BEND3 PSMD8 NCAPD2 GEMIN4
FN1 RPL7L1 CDAN1 NDUFS3 MRPL41 RACGAP1 SRP9 HYOU1 ATP5ME ADRM1 POTEJ TSR1 ASPM ZC3H8 RAD9A TMEM127 PSMG1 PET100 HIRA LARS2 MED21 TAF3 FBXO5 MAU2 NLRP12
GOSR2 RBMX EEF1G NOP10 ELP4 ANKRD20A4P MRPL53 RNMT HAUS7 ZNF574 PARS2 ZNF335 SYMPK PGP CCS SNRPC SMARCD1 ALAD ELP5 MED26 TELO2 IPO13 MRPL44 CCT5 MYBBP1A
ACTR2 TECR NOC3L UPF2 RFK RABIF DCAF7 PREB TNPO1 COPG1 TAPT1 PITRM1 CNOT2 PTP4A2 GPR45 PGK1 RPUSD4 TADA1 PDCD6IP SLC6A17 PIK3C3 CLSPN MED30 RPL36AL ZNF205
ERVV-2 NEK2 GALNT13-AS1 HNRNPA3 RDH13 BRF1 DR1 TFIP11 ACTR8 TBC1D3 729574 BARD1 MRPS7 MYO7B WASHC2C OSTC SETDB1 CDRT15P3 SKA1 STX18 TOMM40 RNASEK TOP1 DDX51 ACOX1
LIN9 CENPH HK1 QRSL1 ALG1 SREK1 IMMT SHLD2 TEAD3 COG2 ANAPC10 POLA2 GCLC CHN1 PRKD2 FNBP4 HSP90B1 CTPS1 LIMS3 RBSN STEEP1 INTS13 USP5 FGFR1OP2 LUC7L2
DDX6 PRR12 TLK1 TACC3 UBE2G2 TUBGCP6 JOSD2 SPI1 SRSF10 SLC7A10 KLF1 COX10 LIMS1 AGAP6 RNPS1 CCT8 MFAP3 LRRC52 NO_CURRENT_176 LINC02908 NO_CURRENT_40 ZNF517 FOLR1 RAB30 RHBDD2
TAGLN ZNF84 ZNF397 NO_CURRENT_38 PDCD2L B3GALNT1 EHBP1 CCDC77 PGAM5 MUCL3 NO_CURRENT_110 GMNC MFF BCORL1 NFKBIA NXPE4 DOCK8-AS1 OBI1 OR12D2 FNDC9 CALD1 NO_CURRENT_97 PAN3 NO_CURRENT_172 OR5M3
DENND5B LY86 MIB1 ZNF692 KRTAP19-2 CLLU1-AS1 ADAM17 SNX25 UTY EDF1 CHL1 OR2M4 NO_CURRENT_23 BAHCC1 TBX20 MPG ALKAL2 CCDC188 GAGE12H EBF1 CYLC1 SLC45A1 NO_CURRENT_214 ANXA10 KLRC3
C6orf118 JAG1 ADAD2 COX7A2L HBA1 MLLT10 TRIM39 HHIPL1 OR10G4 PWWP2B ASCL5 SST ADAM8 SH2B1 VCY1B PDE6H C12orf56 DSP GMPPA LSMEM1 ITPR1 KRT75 ZBTB44 TMEM198 FAM135A
CCDC69 TSPY8 COBLL1 MMP13 GHRL RNPEP CDKN2B RAET1L TTC32 MGME1 DMRTA1 FNDC3A CALB2 BAMBI NO_CURRENT_165 NO_CURRENT_177 TVP23B MYOM2 LRRC69 CALCRL TMEM229A TMEM225B STATH PPDPFL ZNF19
OR4A15 GMEB2 ZNF486 TAS2R7 PLEKHA7 RBMY1J ANGPTL7 SLC45A4 CCDC122 ERP27 TEX19 FAM171B UTS2 SSBP4 CYP4A22 SPATA31F1 TWSG1 CCDC148 PRH2 TAS2R40 IGFBP4
